Organism: Mus musculus
Source: Enrichr library HDSigDB Mouse 2021
Set type: gene signatures collected for Huntington's disease research
Resource: https://www.hdinhd.org/

Genes (567):
Herc1 Dstyk Cbfa2t2 Mast2 Rps16 Atrnl1 Ube3b Siva1 Hoxb8 Bptf Dennd5a Hip1 Nsd2 Patj Fanci Exoc6b Dpp8 Gja1 Ptp4a3 Hmg20a Dtd2 Hectd3 Stx17 Micall1 Mtmr3
Uggt1 Sbno1 Dnajc9 Ago1 Arhgap35 Cnot1 Gdf15 Arhgap31 Pcyt1a Kidins220 Nsd3 Syne2 Dync1h1 Zyg11b Rnf14 Bnip1 Pcdhgc3 Kdm2a Ift56 Hipk2 Mpdz Tmem87b Efr3a Eef1akmt4 Slc12a6
Sbf1 Stat5b Emp3 Arhgef12 Snx29 Man1b1 Polr3a Arhgef17 Nqo1 Slc36a4 Cep135 Ano6 Cplane1 Ppia Igfbp3 Fam91a1 Rab3gap1 Smad5 Cdon Tmem127 Plaur Stk36 Cmtm4 Dock9 Glyr1
Fth1 Tspyl4 Crot Eif3d Llph Pola1 Dcaf1 Ier3 Elmod2 Rpap1 Gtf3c4 Manba Lmln Pkn1 Scyl2 Avl9 Eci1 Ly96 Rpl10a Kat6a Cyb5a Opa1 Pdlim7 Cpd Utrn
Elob Virma Ints3 Ibtk Tjp1 Notch2 Fancm Gsk3b Tmppe Dock1 Hnrnpa1 Fbxo10 Anp32b Zbtb39 Trappc8 Uprt Ppp6r2 Cbx5 Pip4k2b Dennd4a Exoc2 Arhgap21 Pdgfa Nudt9 Phlpp1
Fosl1 Vps13d Senp1 Mdc1 Tnpo2 Arrb1 Rapgef6 Akap10 Scaper Arsb Cyb5d1 Secisbp2l Celf1 Nek9 Tbc1d14 Tmem265 Kif1b Prkd3 Vps25 Strn Ctdsp2 Clasp2 Klhl11 Fbxw11 Smad4
Eno3 Cdc26 Alg5 Med13l Specc1 Nbea Cdc42bpa Amotl1 Dusp11 Ssu72 Lrrk2 Mapk14 Nsrp1 Ppip5k1 Sft2d2 Snx19 Ints7 Tmcc2 Fbxl18 Rnf123 Rttn Lcor Gpam Stag1 Ankrd12
Bcorl1 Phf8 Insyn1 Lrch3 Mbtps1 Hif1an Glt8d2 Luc7l3 Wdr7 Vwa8 Arfgef2 Atm Apc Lin54 Usp31 Gak Kif13b Edem1 Ralgapb Ncoa3 Flii Hivep1 Ptk2 Ubr1 Ddx6
Edem3 Brix1 Ubr5 Trrap Tnrc6c Tagln2 Ngf Myo9b Hnrnpa3 Irgq Chd9 Sptan1 Efemp2 Rnf216 Pofut1 Pak2 Kcnn4 Zzef1 Pdpk1 Ccno Slc25a12 Cox8a Atp6v0a2 Mtcl2 Atrn
Mmp19 Sec14l1 Aak1 Ptar1 Bnc2 Fubp3 Zfp957 Acad11 Asf1a Prr14l Ddit4 Ankfy1 Usp32 Nbas Tln2 Cyfip1 Farp2 Pex26 Ankrd52 Ptpn11 Rab3gap2 Snrnp200 Vim Kpna6 Evc
Mtap Mrps6 Ppm1l Nr2c2 Hectd4 Naca Gdi1 Gabpb2 Tnpo1 Kank1 Coa5 Mgst2 Zdhhc5 Tmem134 Ppp1r18 Mapkap1 Tgfbrap1 Hltf Fkbp15 Ilf3 Pde4d Fzd6 Blvrb Heatr5b Il1rn
Usp34 Ipo8 Btg1 Mcm9 Ctsl Ddhd2 Ric1 Kat8 Wdfy3 Eola1 Cemip2 Ttf2 Abca2 Vps13c Etv3 Taf2 Cry2 Fahd1 Eaf1 Fam20b Pkd1 Ap2a2 Lrba Irs1 Ndst1
Mfap5 Atp10d Tut4 Tmed1 Rabgap1 Dad1 Gnptab Gosr1 Sh3pxd2a Luzp1 Pdpr Fryl Pou2f1 Baiap2 Trappc10 Tbc1d1 Spg11 Fam229b Zcchc14 Rubcn Ccny Rps6ka2 Bcr Pgrmc1 Synj1
Haus7 Zc3h12c Raf1 Ramp3 Chmp4c B4galt6 Atxn10 Septin11 Tln1 Kdm4c Mtor Erc1 Uhmk1 Myof Dennd5b Hmbox1 Usf3 Map3k3 Mtmr1 Atxn7 Bdp1 Slain2 Itsn1 Zc3h7b Cd80
Ipo9 Farp1 Mtmr6 Rad54l2 Traf3 Wbp1l Prkd1 Atxn1l Btbd7 Phactr2 Mrpl54 Abca3 Fbxo42 Nfrkb Rbm41 Cd81 Otud7b Clec16a Osbpl11 Snx27 Nphp1 Bcas3 Arnt Myo1c Pkp4
Clasp1 Dip2c Rgp1 Abl1 Hdlbp Pparg Prdx6 Cdan1 Birc6 Hcfc1 Huwe1 Eml6 Sbf2 Cdk12 Baz1b Atg13 Ankrd44 Stk4 Ncoa2 Oga Map3k7 Banf1 Cep104 Fam168b Pcdhgc4
Ndufab1 Nf2 Ap4e1 Bbx Dlg5 Cavin3 Zbtb40 Specc1l Macf1 Pcolce Atp11a Ago2 Htt Aff4 Nup205 Usp6nl Inppl1 Lyst Anp32a Ift140 Igf2r Atl3 Kntc1 Cep350 Nin
Ppfia1 Iqgap1 Trappc11 Gpalpp1 Kdm5c Xpo7 Ift122 Ptpn21 Gstp1 Vps13b Phc3 Bcap31 Ass1 Crkl Atg2b F3 Cdk2ap2 Tanc1 Ttll5 Tmbim4 Crip2 Topbp1 Tubgcp6 Chd8 Ppp4r1
Tbc1d9 Dicer1 Lmbrd2 Unc119b Egr3 Gstm2 Dennd4c Marchf6 Rapgef2 Anapc1 Pard3b Golga3 Atp7a Akap11 Neurl4 Rab11fip3 Ggnbp2 Nynrin Spidr Lgals1 Hectd1 Tfdp2 Ppib Rpgrip1l Aqr
Camsap1 Esd Ube3c Ltn1 Hipk1 Slc29a1 Atp9b Mon2 Arhgef11 Mphosph8 Ubr7 Agl Adam17 Abl2 Adnp Dip2a Sfmbt1 Gsdme Aff1 Epg5 Rbl1 Mbnl3 Sel1l Rcan3 Ctif
Pik3c2a Faxc Comt Drosha Fxyd5 Cdc16 Prpf8 Vamp5 Ankib1 Mob1a Rbm25 Icmt Sh3rf1 Alms1 Srcap Klhl20 Prkacb Ralgapa2 Spp1 Rapgef1 Prrc2b Bax Ubr4 Nhlrc2 Ube4b
Loxl4 Mecp2 Smarcc1 Usp24 Spen Pik3cb Gnl3l Ppip5k2 Adcy9 Ppp6r3 Zmym4 Flnb Mterf4 Rps19 Bbs9 Fetub Ogfod1 Nsd1 Kif3b Lig3 Axin1 Depdc5 Trpm7 Man1a2 Gsto1
Epn2 Sos1 Kif15 Klhdc10 Zhx1 Pitpnb Med14 Ddi2 Herc2 Gnpat Cdc34 Kif3c Erlin2 Wdr47 Kcnq1ot1 Rbsn Gapvd1

Set: Genes Changed In Cysteamine Treated STHdhQ111 Vs Control GSE129143
Study: GSE129143
